Genes Changed In R6/1 Poor Vs R6/1 Good GSE135057
Mus musculus, Enrichr library HDSigDB Mouse 2021

Study: GSE135057
Set type: gene signatures collected for Huntington's disease research
Resource: https://www.hdinhd.org/

Genes (184):
Ablim2, Acta2, Adgrg1, Adora2a, Aifm3, Apba1, Arhgdib, Arpp21, Asic2, Bri3bp, Cacna1g, Cacna2d3, Camk1g, Canx, Capn5, Cbarp, Cbln2, Cd4, Cdh19, Cdkn1a, Cep170b, Chl1, Clip2, Cntnap4, Coro2a,
Cotl1, Cox5b, Cpne5, Csdc2, Cttnbp2, Cxcl12, Dcaf12l1, Drd1, Drd2, Dscam, Dtnb, Elavl2, Elmod1, Fam199x, Farp1, Fgfr3, Fhod3, Foxp1, Fras1, Frmpd1, Frmpd3, Fxyd6, Gabra1, Gabrd, Gfra2,
Gjb6, Glra3, Gnal, Gng7, Gpr88, Gpx3, Hapln4, Hif3a, Hmga1, Hsp90b1, Htr1a, Hunk, Impact, Iqsec3, Itpk1, Kcna4, Kcnh4, Krt10, Lamp5, Lca5, Lfng, Lig3, Lnx1, Lpl, Lrrc58,
Ly6h, Map6d1, Mdga1, Megf6, Meis2, Mgat4c, Minar2, Myl12b, Ndn, Ndrg4, Ndufb1, Neat1, Nexn, Notch4, Nrxn2, Olfm2, Onecut2, Pak3, Paqr8, Pcdh8, Pcp4, Pcp4l1, Pcsk1n, Pcsk7, Pde10a,
Pde1b, Pde7b, Pdgfra, Pdgfrb, Pdyn, Penk, Plcxd2, Plekha5, Plppr1, Plxna1, Plxnc1, Plxnd1, Pnpla2, Podxl2, Pou3f2, Ppp1r1b, Ppp1r7, Ptges3, Rab27b, Rab8b, Raph1, Rarb, Rasgef1b, Rasgrf2, Rasgrp2,
Rere, Rgs17, Rgs20, Rpl23a, Rpl31, Rragd, Rxrg, Scai, Scn4b, Scube3, Sdc3, Sdc4, Sema3c, Serpina9, Sertm1, Sgpp1, Sgsm1, Shd, Shisa6, Shkbp1, Slc22a23, Slc24a3, Slc25a18, Slc25a37, Slc2a1,
Slc5a3, Slit1, Smarcc2, Smim10l1, Sncb, Stk26, Stx6, Stxbp2, Sulf2, Sult1a1, Syndig1l, Syt6, Tac1, Tbc1d8, Tbc1d9, Tgfa, Tkt, Tmem196, Tmem200a, Tmf1, Tmod2, Tox, Tox2, Tppp3, Traf3,
Tsc22d3, Vtn, Vwa5b1, Wdr1, Ypel2, Zbtb16, Zfp57, Zfp82, Zswim6
